Organism: Homo sapiens
Source: CM4AI KOLF21J CRISPRi Gene Perturbation Atlas, Harmonizome

Up-regulated genes (236):
ACE2, ADAMTS16, ADGRF5, AJM1, AKNAD1, AKR1B15, ALDH2, AMIGO1, ANKRD30A, ANO8, APOBEC4, ASB17, ASB9, ASCL2, ATG4D, ATP6V0A1, AVL9, BLNK, BTNL3, C11orf52, C12orf71, C1orf162, C2orf42, C3orf22, C5AR1,
CABCOCO1, CACNA1S, CATIP, CBX5, CCDC14, CCDC150, CCDC89, CCR7, CD40, CDHR5, CHST12, CIITA, CLCN3, CLNK, CNGA1, COL20A1, COPB2, COPG2, COX5B, CRYGA, CSRP3, CYP4V2, DBT, DCN, DDN,
DEFB106B, DEFB109B, DEPP1, DMP1, DNAJC15, DPH3, DUSP10, DYNLT4, EFCAB3, EGR2, ENAM, EPN3, ERCC6, ERICH6B, ERVW-1, ETV3L, FAM181B, FAM199X, FAM50B, FCHO2, FCMR, FER1L6, FUT6, FZD5, GABBR1,
GABRD, GALNT5, GARIN6, GDF9, GFM2, GH2, GJD4, GNRH2, GOLGA8N, GPCPD1, GPR4, GPR61, GYS2, HADH, HAUS2, HCST, HEATR6, HERC5, HKDC1, HMGB4, HOATZ, HPGDS, HSD17B13, HSD3B2, HTR4,
IK, IMPG2, IRX5, ISLR, ITK, KDM5C, KIF4B, KIRREL1, KRT222, LAMB3, LEFTY1, LIPC, LIPJ, LRG1, LRRC3, LRRC31, LRRC74B, LSM12, LTB, LY6G5C, MAPK1, MDFIC2, MGAM2, MISP, MLN,
MOBP, MSI2, MUC13, MYPN, NAA11, NANOGNB, NAT16, NFKBIL1, NHLRC4, NPFF, NPIPB9, NUDT18, OAS2, OR10A5, OR14A2, OR2AT4, OR56A3, OVOL1, OXSM, P2RX3, P4HB, PAGR1, PCDHGB1, PCDHGC3, PDC,
PDCD11, PEAK3, PLCH2, PNLIPRP1, POU4F1, PPM1A, PRR20G, PRR29, PRR35, PTCRA, QRICH1, R3HDML, RAG1, RAPSN, RAX, RBP3, RFPL3, RHOJ, RNF214, RORA, RPLP1, RSPO3, SCPPPQ1, SCRT1, SHOX,
SIDT2, SIM2, SLC10A6, SLC17A3, SLC35G5, SLC46A2, SLC46A3, SLC6A17, SLFN12L, SMIM23, SPACA3, SPART, SPATA21, SPATA22, SPATA31E1, SPATA31G1, SPDYE9, SPIC, SPINT3, SSMEM1, SSUH2, STAT2, STX11, SULT1A4, SURF1,
SYNGR4, TCL1A, TCTN2, TEX19, TEX35, THRSP, TIMM22, TINAG, TLR7, TMEM121, TMEM185A, TMEM213, TNFRSF14, TNNI1, TRIM7, TTC16, TUBA4B, TUBB2A, TXNDC8, TYK2, UBE3B, UCN3, UROC1, UTRN, VPS50,
WDR6, XCL1, XKR3, ZBTB12, ZC2HC1B, ZC3H12D, ZNF277, ZNF311, ZNF668, ZNF804B, ZNF853

Silenced gene: DNAAF9
